Organism: Homo sapiens
Source: Enrichr library Diabetes Perturbations GEO 2022
Set type: genes differentially expressed in disease samples or models against controls
Resource: https://appyters.maayanlab.cloud/#/Gene_Expression_T2D_Signatures

Down-regulated or lower (189):
CHAC2, TMEM89, SERINC4, ARTN, TRIM29, CDHR3, NPFFR2, ZFAND2B, DSCC1, SAMSN1, TPSG1, HSPA1L, SPATA24, PDK4, CNIH3, VIP, SPIN4, AXDND1, IFI35, PCDHAC1, SHPK, ODF2L, SOCS1, KLHL10, SHB,
MTHFS, PYHIN1, VIT, CCDC88B, GJC2, KCNU1, AVP, SLC24A1, LSM5, MOG, SLC38A5, COMT, SIRT6, DTWD1, TAP2, TBCC, SCEL, CDCP1, PRR15, CCDC134, NCAPH, UBA7, KRTAP17-1, LEFTY1, FBXW10,
SNCA, NPM3, AVPR1A, RASSF10, KRT25, MRM1, ADGRF4, NOG, LAG3, PAPPA, ENKD1, S100A4, SLC5A7, TCF7, GNB1L, PIGA, SLC16A11, RAB40B, CMYA5, IL10RA, CNGA4, DRD3, CCK, AIFM2, GPR82,
NTS, CD72, CD53, RNASE1, TBATA, SCX, MAFF, CDKL1, THG1L, KLHL3, SASH3, PINX1, BDNF, RXFP3, KCNG1, GALP, RAB33A, CNDP1, PDLIM2, E2F1, MTERF2, ACOT12, C3, WRAP53, METTL23,
AK8, INSM2, RENBP, FGF11, GPR4, BHLHE22, IL2RB, EFCAB10, TNFRSF13C, ADRB2, INPPL1, DEF6, GJA4, SOD3, BCHE, IL31RA, IL17RB, MORN5, AKNA, LAMC2, THSD1, STAT4, NXPE2, ANO2, TNFSF13B,
SFRP1, GPX8, PAX1, TMEM218, CLEC5A, CDHR1, SMCO3, HSBP1L1, PPEF1, MOCS3, IKZF1, PAMR1, SLC16A4, CYP2S1, APH1A, EBI3, LRRC2, KNCN, MCTS1, NUDT7, ADGRE1, NUDT6, KCNA1, TRPA1, S1PR5,
FZD9, ARHGAP22, DENND2D, RASD1, CHRM5, ZIC1, DRAM1, NUDT15, CYYR1, FBXO27, DMC1, HS3ST3B1, SLC6A3, FAM221A, MKRN2OS, BORA, LIMA1, CD247, PSTPIP2, SHMT1, AADAT, GDF1, IL7, SETDB2, PAQR5,
ZC3H8, OPALIN, LAYN, IDO1, POPDC3, ETV4, CTCFL, STARD13, IFI30, SLC16A9, DCTD, GEM, CRB1, LRIG3

Set: GSE73436 HomozygousAMPK-R299Q-KI Mm Brain
Study: GSE73436
